# Typically panels large testing breast, PMC6462925 (Table2)

Organism: Homo sapiens
Source: Enrichr library Table Mining of CRISPR Studies
Set type: hits from tables of published CRISPR screens

Genes (17):
- RAD50 (RAD50 double strand break repair protein)
- BARD1 (BRCA1 associated RING domain 1)
- RAD51C (RAD51 paralog C)
- NF1 (neurofibromin 1)
- NBN (nibrin)
- CHEK2 (checkpoint kinase 2)
- TP53 (tumor protein p53)
- MUTYH (mutY DNA glycosylase)
- BRCA2 (BRCA2 DNA repair associated)
- CDH1 (cadherin 1)
- BRIP1 (BRCA1 interacting DNA helicase 1)
- RAD51D (RAD51 paralog D)
- ATM (ATM serine/threonine kinase)
- BRCA1 (BRCA1 DNA repair associated)
- PALB2 (partner and localizer of BRCA2)
- PTEN (phosphatase and tensin homolog)
- MRE11 (MRE11 double strand break repair nuclease)

Study: PMC6462925
